Organism: Homo sapiens
Source: Harmonizome dataset NIBR DRUG-seq U2OS MoA Box Gene Expression Profiles
Set type: drug perturbation
Association: gene-drug perturbation associations by differential expression of gene following drug perturbation
Measurement: gene expression by RNA-seq

Increased expression (107):
FKBP1A, C12orf57, RPL37A, RPS15, NDUFA11, RPL28, ROMO1, RPL15, S100A6, TIMP1, LGALS1, COX8A, BLVRB, NDUFB10, MT3, APEH, GPC1, COX5B, RPS16, EIF5AL1, PLAC8, SNRPB, PTRHD1, KEAP1, RPL18A,
IER3, OAZ1, PPDPF, KRT8, SNRPD2, RPS27, KRT17, ZNRD2, RPS5, SSR4, NOC4L, SCO2, SEC61A1, CST3, HSD17B10, SERP1, SSNA1, TPM2, NDUFB7, PHPT1, MVP, LSM7, PAFAH1B3, BCAR1, AXL,
TBCB, SCAND1, ABHD14B, PLEC, CDC20, RSL1D1, POLR2E, HSPB1, MMP14, ATP5ME, SEC14L2, GSTP1, PLXNB2, NDUFA13, CTSD, IDH3G, NUCB1, ISG15, HMGA1, SLC22A17, NR1H2, GADD45GIP1, PSMD1, BOK, CD81,
PSMB3, MFAP2, EPHB3, DDTL, ELOB, ATP5F1D, PEX14, RABAC1, SF3B5, SMARCD2, LMNA, FAU, NDUFA3, UBL7, MICOS13, EIF3G, NAA38, FAAP20, INAFM1, PGP, KRT18, SNRPA, P4HB, SH3GLB2, CCND3,
CSDC2, TAGLN2, MRC2, OLFML3, GRN, MBOAT7, SHISA5

Decreased expression (242):
RBM3, MBTPS1, SPPL2A, TAF9, ACTG1, HNRNPAB, RPL5, S100A10, RPL9, RPS20, TPT1, RPL27A, NPM1, RETREG3, SFXN5, RPS17, OCIAD2, PPRC1, SLBP, WBP11, KIF23, RSL24D1, MRPS7, BLVRA, XRN2,
RBBP4, COX7A2, TUSC3, DHRS2, STOM, EXO5, CAP1, UBE2E3, RPL7, AKIRIN1, RPS27A, RALA, SRSF3, WRNIP1, SLC19A1, NOMO1, HPCAL1, CUTA, HSPB8, TOMM7, RAN, RPL12, PDIA6, EID1, RPS23,
RPS3A, GXYLT2, CDC42, FHL2, DBI, RPL34, CHCHD2, GNAS, RABGGTB, NIT2, EEF1A1, MTCH1, WNK1, KTN1, MAGEA3, MTHFD1, TXLNA, OXSR1, PRAME, TSG101, MAB21L4, RPS13, EIF1, IER3IP1, RPL26,
FEN1, BOD1, PABPC4, GSPT1, BEST1, NFKBIA, HNRNPD, CSTF3, CCT6A, GABARAPL1, RNF115, RPS12, CRLS1, ZFHX3, NDN, TAFA5, COX7A2L, RPL10A, SRSF9, MAGEA4, RPL4, DYNLL1, PHF19, HNRNPA2B1, ACTR10,
GTF2A2, RHEB, NCBP2AS2, CHD1L, MAPK1, HMGN3, STK17B, SAR1A, EIF4G2, HJURP, RPL6, SNAP29, CSTF2T, MAGEA1, FTH1, SDAD1, PTCD3, BRD8, C9orf78, EIF3I, RPS4X, TRUB2, EBNA1BP2, TPM1, HIF1A,
EIF3L, ELAVL1, SIKE1, CENPV, MSRB3, WASHC5, BIRC7, RNASE1, FKBP3, AOX1, ZNF529, SNX5, WTAP, RNF103-CHMP3, LSM1, NDC1, MTHFD1L, CNBP, TUBB6, STK17A, SRPK1, DIMT1, PGK1, XAGE1A, RPL23A,
GXYLT1, ATXN3, STX2, EIF3H, CERS2, PCLAF, SDHD, GHITM, NIPA1, RRAD, RAB32, MSL3, PITHD1, RPS21, PNPO, SPIDR, GABARAPL2, RPL39L, WDR33, MAGED1, DYNLT3, SRSF1, CHCHD1, NBEAL1, ZDHHC7,
PFN2, TAF7, GUCD1, HNRNPLL, IPO11, RPL3, AP3S1, GEMIN7, FBXO22, MRPS9, TUBA1B, DAZAP2, NUDCD2, HINT1, NDUFS1, SERPINB1, ECI2, RPL23, CREBZF, RPL30, ETFA, MRE11, MRPL33, HMGB1, DERA,
APOLD1, WDR59, POLE4, TRA2B, COQ10A, MCM3, RBM23, ILF2, LDHA, PLEK2, P2RX4, SEC13, PCBP1, NSUN2, RNF7, ATP11B, ZC3H15, COPB1, CNOT8, RAB24, STMN1, PKN2, CALM2, RNASE7, PXMP2,
MRPS23, LAMTOR5, ARL4A, FRMD6, PLPBP, CTBP2, TMX2, RPL7A, RAB5IF, WDR24, RPUSD4, FOXP1, MB21D2, GLYAT, B2M, ZDHHC14, SEC61B

Gene set: CB-24-FA25_0.01uM
Dose=0.01uM, Spiperone (Novartis, 5265)
Link: https://pubchem.ncbi.nlm.nih.gov/compound/5265
